CPC020 HA1E 6H-thioridazine hydrochloride-10.0
Homo sapiens, Enrichr library LINCS L1000 Chem Pert

Set type: genes differentially expressed after treatment with a drug or compound
Resource: https://clue.io/

Up-regulated or higher (40):
- ABCB4 (ATP binding cassette subfamily B member 4)
- ABCC6 (ATP binding cassette subfamily C member 6)
- ADH5 (alcohol dehydrogenase 5 (class III), chi polypeptide)
- ANK2 (ankyrin 2)
- ATP2C1 (ATPase secretory pathway Ca2+ transporting 1)
- C5 (complement C5)
- CACNA1D (calcium voltage-gated channel subunit alpha1 D)
- CACYBP (calcyclin binding protein)
- CAPN10 (calpain 10)
- CCNA2 (cyclin A2)
- CCT6A (chaperonin containing TCP1 subunit 6A)
- CLTB (clathrin light chain B)
- CRISP3 (cysteine rich secretory protein 3)
- CRK (CRK proto-oncogene, adaptor protein)
- CUL5 (cullin 5)
- DKK3 (dickkopf Wnt signaling pathway inhibitor 3)
- DNMT1 (DNA methyltransferase 1)
- DSG2 (desmoglein 2)
- DST (dystonin)
- EPHX2 (epoxide hydrolase 2)
- ERG28 (ergosterol biosynthesis 28 homolog)
- GDI2 (GDP dissociation inhibitor 2)
- GPER1 (G protein-coupled estrogen receptor 1)
- IL27RA (interleukin 27 receptor subunit alpha)
- INSL6 (insulin like 6)
- KCNK5 (potassium two pore domain channel subfamily K member 5)
- NAXD (NAD(P)HX dehydratase)
- NOTCH1 (notch receptor 1)
- NPC1 (NPC intracellular cholesterol transporter 1)
- PPFIBP2 (PPFIB scaffold protein 2)
- PPIG (peptidylprolyl isomerase G)
- PPP2R5B (protein phosphatase 2 regulatory subunit B'beta)
- PSMB10 (proteasome 20S subunit beta 10)
- RPL39L (ribosomal protein L39 like)
- RRN3 (RNA polymerase I transcription factor RRN3)
- SNCA (synuclein alpha)
- SPATA6 (spermatogenesis associated 6)
- TAPBPL (TAP binding protein like)
- TBC1D15 (TBC1 domain family member 15)
- TRIM13 (tripartite motif containing 13)

Down-regulated or lower (45):
- AASS (aminoadipate-semialdehyde synthase)
- ABCA5 (ATP binding cassette subfamily A member 5)
- AGL (amylo-alpha-1,6-glucosidase and 4-alpha-glucanotransferase)
- APOA1 (apolipoprotein A1)
- ARHGAP25 (Rho GTPase activating protein 25)
- ARHGAP28 (Rho GTPase activating protein 28)
- ARID5B (AT-rich interaction domain 5B)
- CARMIL1 (capping protein regulator and myosin 1 linker 1)
- CCL18 (C-C motif chemokine ligand 18)
- CCNC (cyclin C)
- CDC14B (cell division cycle 14B)
- CENPS (centromere protein S)
- CEP85 (centrosomal protein 85)
- CHD7 (chromodomain helicase DNA binding protein 7)
- CHML (CHM like Rab escort protein)
- CHMP1B (charged multivesicular body protein 1B)
- CNPY2 (canopy FGF signaling regulator 2)
- CTBS (chitobiase)
- DHRS7 (dehydrogenase/reductase 7)
- DHX29 (DExH-box helicase 29)
- DKK3 (dickkopf Wnt signaling pathway inhibitor 3)
- ENPP1 (ectonucleotide pyrophosphatase/phosphodiesterase 1)
- EPHA3 (EPH receptor A3)
- FAM149B1 (family with sequence similarity 149 member B1)
- FBLN2 (fibulin 2)
- FCGR2C (Fc gamma receptor IIc (gene/pseudogene))
- HLA-DMA (major histocompatibility complex, class II, DM alpha)
- HNRNPH2 (heterogeneous nuclear ribonucleoprotein H2)
- IFNAR1 (interferon alpha and beta receptor subunit 1)
- IKBKE (inhibitor of nuclear factor kappa B kinase subunit epsilon)
- ISL1 (ISL LIM homeobox 1)
- ITGA2B (integrin subunit alpha 2b)
- LINC01565 (long independently transcribed non-coding RNA 1565)
- NCK2 (NCK adaptor protein 2)
- NPRL3 (NPR3 like, GATOR1 complex subunit)
- PTPN1 (protein tyrosine phosphatase non-receptor type 1)
- RGS2 (regulator of G protein signaling 2)
- SH3BP5 (SH3 domain binding protein 5)
- SPDL1 (spindle apparatus coiled-coil protein 1)
- SYK (spleen associated tyrosine kinase)
- TNIP1 (TNFAIP3 interacting protein 1)
- TSKU (tsukushi, small leucine rich proteoglycan)
- URI1 (URI1 prefoldin like chaperone)
- VIPAS39 (VPS33B interacting protein, apical-basolateral polarity regulator, spe-39 homolog)
- XBP1 (X-box binding protein 1)
